Organism: Homo sapiens
Source: CM4AI KOLF21J CRISPRi Gene Perturbation Atlas, Harmonizome

Up-regulated genes (290):
ACTG2, ADAMTSL1, ADGRA1, ADRB2, AIF1L, AKR7L, ALX3, AMBP, AMN, ANO3, ANXA1, ANXA2R, ANXA8, AP3M2, APOBEC3H, AQP8, ARL8B, ARMCX5-GPRASP2, ART1, ASIC4, ASPA, ATOH7, ATP13A4, ATP6V0D2, BATF2,
BCL9L, BOLL, BTNL2, C16orf78, C1QTNF1, C20orf144, C21orf140, C3orf22, C8orf48, CADM2, CALHM5, CARNS1, CCDC83, CCN5, CCR4, CDH5, CELA1, CGB2, CH25H, CHLSN, CHRDL2, CHRNA10, CIRSR, CLASP1, CLEC19A,
CLEC20A, CLIC1, CNIH2, CNR1, CNTFR, COL17A1, COMP, CPB2, CPHXL2, CPSF4L, CRYAA, CRYBA1, CRYGA, CSTL1, CT55, CXCR6, DCTPP1, DDC, DGAT2L6, DGCR6, DIPK2B, DLG2, DLL3, DLX5, DNAAF1,
DNAJB13, DRP2, DYDC1, ECE2, EDDM3A, ERV3-1-ZNF117, ERVW-1, EVPL, EZH2, FAM240A, FAM3D, FGFRL1, FKBP1C, FLRT3, FLT4, FZD1, GALNT15, GATA2, GBX1, GCKR, GCM1, GFI1B, GGN, GJB4, GJC2,
GNAQ, GNGT2, GOLGA8T, GP1BA, GP1BB, GPR149, GPR157, GPR18, GPR22, GPRC5D, GRIN1, GSTT2, H1-0, H2AZ1, H4C14, HAPLN2, HHEX, HILPDA, HS3ST6, HTR1B, HTR1F, ICAM4, IGIP, IL12B, IL1R1,
ISLR2, ITPKA, ITPRID1, JCHAIN, KCNT2, KCNU1, KIAA0513, KLK6, KRT17, KRT86, LAMP1, LARP7, LCN12, LCT, LGALS14, LHX5, LILRB3, LIMS1, LIX1, LOC124903233, LOXHD1, LRG1, LRRC3C, LRRC63, LRRC74A,
LRRD1, LRRN4CL, LTK, MACROD2, MAEL, MAP3K7CL, MC5R, MED9, MEIG1, METTL24, MISFA, MOAP1, MOV10L1, MPIG6B, MRM3, MRPS17, MS4A4E, MUC17, MUC20, MUCL3, NDUFB1, NLRP6, NMBR, NMUR2, NPIPB15,
NRAP, NRROS, NUMBL, NUPR1, NYAP2, OAF, OCSTAMP, ODAD2, OLFM4, OLIG3, OPTC, OR11A1, OR2AT4, OR51A7, OR56A1, ORM2, OTOA, P2RX3, PACRG, PARD6G, PCDHGB2, PDZRN4, PF4V1, PHF24, PLA2G2A,
PLA2G2C, PLEK2, PLEKHG7, PLEKHS1, PLOD2, POTEJ, PPP1R3C, PREX2, PRG4, PRICKLE4, PRM1, PRR29, PRSS51, PRSS55, PRSS57, PRTN3, PTGDR, RAB44, RAB7B, RAG1, RARS1, RASA2, RASA4, REDIC1, RIN1,
RIPK2, RIPK3, RPL22, RPS27L, RTL5, SCARF1, SCML1, SCNN1B, SEPTIN6, SERTM2, SH3GL2, SH3TC2, SHISA8, SIX3, SLC14A1, SLC15A5, SLC25A41, SLC25A42, SLC25A52, SLC27A3, SLC28A2, SLC37A1, SLC37A2, SLC39A12, SLC4A9,
SLC5A9, SLC6A17, SLC6A18, SPATA32, ST6GALNAC5, STARD10, TBC1D3B, TDRD10, TEKTL1, TFCP2L1, TG, TH, THEM6, THEMIS, TIAM2, TMBIM6, TMEM235, TMEM40, TMEM86A, TMIGD3, TNFRSF19, TNNT1, TRAF3IP3, TRPC7, UBE2U,
UMODL1, USH1C, VCX3A, VDAC3, VPS54, VSTM1, WNK4, WNT11, WNT9B, ZBTB21, ZDHHC23, ZNF248, ZNF540, ZNF679, ZPLD1

Silenced gene: BCLAF1
